Set: CPC002 VCAP 24H-mefexamide hydrochloride-10.0
Species: Homo sapiens
Database: Enrichr library LINCS L1000 Chem Pert
Set type: genes differentially expressed after treatment with a drug or compound
Resource: https://clue.io/

Up-regulated or higher (97):
- ACTL7B (actin like 7B)
- ADH5 (alcohol dehydrogenase 5 (class III), chi polypeptide)
- CFH (complement factor H)
- HTRA1 (HtrA serine peptidase 1)
- CASP10 (caspase 10)
- HRH3 (histamine receptor H3)
- AGK (acylglycerol kinase)
- ARHGEF3 (Rho guanine nucleotide exchange factor 3)
- FBXO11 (F-box protein 11)
- VCAN (versican)
- MRM1 (mitochondrial rRNA methyltransferase 1)
- ADD3 (adducin 3)
- CCHCR1 (coiled-coil alpha-helical rod protein 1)
- DCTD (dCMP deaminase)
- ATF7IP (activating transcription factor 7 interacting protein)
- TRAPPC6A (trafficking protein particle complex subunit 6A)
- DNAH6 (dynein axonemal heavy chain 6)
- ARHGEF7 (Rho guanine nucleotide exchange factor 7)
- ADO (2-aminoethanethiol dioxygenase)
- SEC61A2 (SEC61 translocon subunit alpha 2)
- BBX (BBX high mobility group box domain containing)
- IKZF1 (IKAROS family zinc finger 1)
- AFF1 (ALF transcription elongation factor 1)
- ALOX5AP (arachidonate 5-lipoxygenase activating protein)
- PROS1 (protein S)
- PLS1 (plastin 1)
- CD84 (CD84 molecule)
- CDC42 (cell division cycle 42)
- PRDX3 (peroxiredoxin 3)
- IGLV2-23 (immunoglobulin lambda variable 2-23)
- EPB41L2 (erythrocyte membrane protein band 4.1 like 2)
- NOSIP (nitric oxide synthase interacting protein)
- MBNL1 (muscleblind like splicing regulator 1)
- CD6 (CD6 molecule)
- NPDC1 (neural proliferation, differentiation and control 1)
- APOE (apolipoprotein E)
- DNAJC4 (DnaJ heat shock protein family (Hsp40) member C4)
- INVS (inversin)
- GCAT (glycine C-acetyltransferase)
- DEFB1 (defensin beta 1)
- GTF2E2 (general transcription factor IIE subunit 2)
- CENPS (centromere protein S)
- CLSPN (claspin)
- AZI2 (5-azacytidine induced 2)
- ARHGEF17 (Rho guanine nucleotide exchange factor 17)
- CACNA1D (calcium voltage-gated channel subunit alpha1 D)
- DNMT3L (DNA methyltransferase 3 like)
- DNAJB4 (DnaJ heat shock protein family (Hsp40) member B4)
- MOG (myelin oligodendrocyte glycoprotein)
- CD8B (CD8 subunit beta)
- CD1C (CD1c molecule)
- PGRMC1 (progesterone receptor membrane component 1)
- P2RY13 (purinergic receptor P2Y13)
- BCAT1 (branched chain amino acid transaminase 1)
- CEBPD (CCAAT enhancer binding protein delta)
- ATP2A2 (ATPase sarcoplasmic/endoplasmic reticulum Ca2+ transporting 2)
- FOXG1 (forkhead box G1)
- NOL3 (nucleolar protein 3)
- PPP2R3C (protein phosphatase 2 regulatory subunit B''gamma)
- ANP32A (acidic nuclear phosphoprotein 32 family member A)
- CTBP2 (C-terminal binding protein 2)
- CASP6 (caspase 6)
- ECD (ecdysoneless cell cycle regulator)
- NTRK2 (neurotrophic receptor tyrosine kinase 2)
- YJU2 (YJU2 splicing factor homolog)
- BHLHE40 (basic helix-loop-helix family member e40)
- GPR161 (G protein-coupled receptor 161)
- DPM2 (dolichyl-phosphate mannosyltransferase subunit 2, regulatory)
- ERG (ETS transcription factor ERG)
- FAM20B (FAM20B glycosaminoglycan xylosylkinase)
- CDK12 (cyclin dependent kinase 12)
- FAM114A2 (family with sequence similarity 114 member A2)
- ARPP19 (cAMP regulated phosphoprotein 19)
- CST8 (cystatin 8)
- ALG12 (ALG12 alpha-1,6-mannosyltransferase)
- CD74 (CD74 molecule)
- ATRX (ATRX chromatin remodeler)
- CHEK1 (checkpoint kinase 1)
- ADCYAP1 (adenylate cyclase activating polypeptide 1)
- ADA (adenosine deaminase)
- ATXN3L (ataxin 3 like)
- CCDC144A (coiled-coil domain containing 144A)
- CRLF3 (cytokine receptor like factor 3)
- DOCK6 (dedicator of cytokinesis 6)
- UBE2J1 (ubiquitin conjugating enzyme E2 J1)
- HEXA (hexosaminidase subunit alpha)
- DNTTIP2 (deoxynucleotidyltransferase terminal interacting protein 2)
- ACSF2 (acyl-CoA synthetase family member 2)
- ATP2C1 (ATPase secretory pathway Ca2+ transporting 1)
- BABAM2 (BRISC and BRCA1 A complex member 2)
- ACTL8 (actin like 8)
- C5 (complement C5)
- CHRM2 (cholinergic receptor muscarinic 2)
- CRB1 (crumbs cell polarity complex component 1)
- CLCNKB (chloride voltage-gated channel Kb)
- ASMT (acetylserotonin O-methyltransferase)
- ME2 (malic enzyme 2)

Down-regulated or lower (93):
ABCA2, ABCB6, ACOX1, ACTB, ANKRD12, ARFGAP1, ARID3B, ARL1, ARMC8, ATF4, ATP5MJ, ATP6V0A1, B4GALT7, BIRC3, BTN3A1, CACNG2, CAMK2G, CASC3, CCL5, CCNC, CCNH, CD47, CDC16, CDH18, CDKL5,
CEACAM5, CEACAM6, CES3, CHRNE, CIAO3, COL5A1, CREBL2, CYBB, DAXX, DBN1, DEGS1, DENR, DUSP3, DYNC2LI1, ECPAS, EID1, FBLN1, FLJ11292, FOLH1, GFER, GFPT1, GK, GMPPA, GNAI1, GNAT1,
GNL3L, GPATCH3, GPX1, GRID2, GTPBP4, GUCY1A2, H2AC4, H2AC8, HGF, HPCA, IFFO1, IKBKE, ILK, JAG2, KIAA0319L, KIF14, KLHL9, LAGE3, LINC00652, LSR, MAPRE3, MYL9, NALF2, NENF, NPAS2,
NR4A2, PDE4DIP, PHC1, PIP4K2B, PSME2, PTMA, PTPRC, REEP5, RELB, RRP12, SLF2, SMNDC1, SNHG20, SPTAN1, STAT5B, TDRD3, TFCP2, WASF3
